GSE213632_4_v_6_acod1_mouse
Mus musculus (genes given as human orthologs), Harmonizome dataset RummaGEO Gene Perturbation Signatures

ewat wt hfd strain c57bl/6n high fat diet time 16 weeks sex male vs ewat ko hfd strain c57bl/6n acod1 / high fat diet time 16 weeks sex male (RummaGEO, )

Study: GSE213632
Link: https://rummageo.com/term-search?q=GSE213632
Set type: gene perturbation
Association: gene-gene perturbation associations by differential expression of genes across RNA-seq samples from NCBI GEO
Measurement: gene expression by RNA-seq

Increased expression (40):
- ZNF641 (zinc finger protein 641)
- ACOT6 (acyl-CoA thioesterase 6)
- GPD2 (glycerol-3-phosphate dehydrogenase 2)
- IARS2 (isoleucyl-tRNA synthetase 2, mitochondrial)
- TEKT4 (tektin 4)
- RUNDC3B (RUN domain containing 3B)
- SFXN4 (sideroflexin 4)
- SOX6 (SRY-box transcription factor 6)
- DRAP1 (DR1 associated protein 1)
- TAF9B (TATA-box binding protein associated factor 9b)
- C8orf88 (chromosome 8 open reading frame 88)
- NPRL3 (NPR3 like, GATOR1 complex subunit)
- PEX6 (peroxisomal biogenesis factor 6)
- S100A1 (S100 calcium binding protein A1)
- KIAA0040 (KIAA0040)
- CMC4 (C-X9-C motif containing 4)
- MRPL37 (mitochondrial ribosomal protein L37)
- GPT2 (glutamic--pyruvic transaminase 2)
- BBOF1 (basal body orientation factor 1)
- MAPK8IP1 (mitogen-activated protein kinase 8 interacting protein 1)
- SQOR (sulfide quinone oxidoreductase)
- TBC1D19 (TBC1 domain family member 19)
- ACSM3 (acyl-CoA synthetase medium chain family member 3)
- MAPKAPK5 (MAPK activated protein kinase 5)
- PACSIN3 (protein kinase C and casein kinase substrate in neurons 3)
- VWA3A (von Willebrand factor A domain containing 3A)
- TCAIM (T cell activation inhibitor, mitochondrial)
- PLA2G2C (phospholipase A2 group IIC)
- PARP16 (poly(ADP-ribose) polymerase family member 16)
- SLC2A13 (solute carrier family 2 member 13)
- HSD17B8 (hydroxysteroid 17-beta dehydrogenase 8)
- DDHD2 (DDHD domain containing 2)
- MYADM (myeloid associated differentiation marker)
- SFXN1 (sideroflexin 1)
- CDKN2AIP (CDKN2A interacting protein)
- TP53I13 (tumor protein p53 inducible protein 13)
- SLTM (SAFB like transcription modulator)
- SLC13A5 (solute carrier family 13 member 5)
- ERCC5 (ERCC excision repair 5, endonuclease)
- MSMB (microseminoprotein beta)

Decreased expression (72):
- ADAM10 (ADAM metallopeptidase domain 10)
- ADAM23 (ADAM metallopeptidase domain 23)
- ANXA1 (annexin A1)
- AREG (amphiregulin)
- ARID3A (AT-rich interaction domain 3A)
- ARPC1B (actin related protein 2/3 complex subunit 1B)
- ATP6V0A1 (ATPase H+ transporting V0 subunit a1)
- BRMS1 (BRMS1 transcriptional repressor and anoikis regulator)
- CCK (cholecystokinin)
- CCRL2 (C-C motif chemokine receptor like 2)
- CDKL4 (cyclin dependent kinase like 4)
- COTL1 (coactosin like F-actin binding protein 1)
- CTSL (cathepsin L)
- CTSZ (cathepsin Z)
- DCAKD (dephospho-CoA kinase domain containing)
- DCBLD2 (discoidin, CUB and LCCL domain containing 2)
- DCLK1 (doublecortin like kinase 1)
- DDAH1 (dimethylarginine dimethylaminohydrolase 1)
- DOCK8 (dedicator of cytokinesis 8)
- DSE (dermatan sulfate epimerase)
- EREG (epiregulin)
- F10 (coagulation factor X)
- F7 (coagulation factor VII)
- FAM107B (family with sequence similarity 107 member B)
- FRRS1 (ferric chelate reductase 1)
- GASK1B (golgi associated kinase 1B)
- GOLPH3 (golgi phosphoprotein 3)
- HHEX (hematopoietically expressed homeobox)
- IER5L (immediate early response 5 like)
- KLF10 (KLF transcription factor 10)
- LBH (LBH regulator of Wnt signaling pathway)
- LCTL (lactase like)
- LGALS3 (galectin 3)
- MDFIC (MyoD family inhibitor domain containing)
- MFGE8 (milk fat globule EGF and factor V/VIII domain containing)
- MLANA (melan-A)
- MLIP (muscular LMNA interacting protein)
- MRC2 (mannose receptor C-type 2)
- MYBPC3 (myosin binding protein C3)
- MYCBP2 (MYC binding protein 2)
- MYD88 (MYD88 innate immune signal transduction adaptor)
- NEDD4L (NEDD4 like E3 ubiquitin protein ligase)
- NHS (NHS actin remodeling regulator)
- NRCAM (neuronal cell adhesion molecule)
- NUS1 (NUS1 dehydrodolichyl diphosphate synthase subunit)
- OIT3 (oncoprotein induced transcript 3)
- PABIR2 (PABIR family member 2)
- PCSK9 (proprotein convertase subtilisin/kexin type 9)
- PEA15 (proliferation and apoptosis adaptor protein 15)
- PFKFB4 (6-phosphofructo-2-kinase/fructose-2,6-biphosphatase 4)
- PI4K2B (phosphatidylinositol 4-kinase type 2 beta)
- PPP1R18 (protein phosphatase 1 regulatory subunit 18)
- PRPS2 (phosphoribosyl pyrophosphate synthetase 2)
- PRRX1 (paired related homeobox 1)
- RHBDD1 (rhomboid domain containing 1)
- SALL4 (spalt like transcription factor 4)
- SH3BGRL2 (SH3 domain binding glutamate rich protein like 2)
- SLC41A2 (solute carrier family 41 member 2)
- SRGN (serglycin)
- SRXN1 (sulfiredoxin 1)
- ST3GAL5 (ST3 beta-galactoside alpha-2,3-sialyltransferase 5)
- STYXL2 (serine/threonine/tyrosine interacting like 2)
- TESMIN (testis expressed metallothionein like protein)
- TMEM176A (transmembrane protein 176A)
- TMEM176B (transmembrane protein 176B)
- TMEM202 (transmembrane protein 202)
- TMEM86A (transmembrane protein 86A)
- TNFRSF21 (TNF receptor superfamily member 21)
- TRDN (triadin)
- UBD (ubiquitin like modifier D)
- UCP2 (uncoupling protein 2)
- WIF1 (Wnt inhibitory factor 1)
